Organism: Homo sapiens
Source: BioGRID ORCS
Library: Human CRISPR Library v.1.1 (CRISPRn, knockout, Cas9)
Format: Pool, negative selection
Genes scored: 17995
Analysis: BAGEL
Hit criterion: Score.1 (Bayes Factor) > 0.0
Study: Behan FM (2019), PMID 30971826

Hits (1491):
PLGLB2, PKMYT1, PHF5A, PHB2, PHB1, PAFAH1B1, NUTF2, SNU13, NDUFC2-KCTD14, NAA38, LSM3, LSM2, ISCU, H2BC15, H2BC9, H2BC7, H2BC3, FAM86B1, ERBB2, EIF1, EEF2, ECD, DARS1, CSE1L, CRNKL1,
CPSF3, COPB1, CDK1, CDC27, CCT8, YJU2, ZNG1C, BUD31, BRF2, BCL2L2-PABPN1, ARL2, ANAPC1, ALG1L1P, YARS1, WEE1, WDR33, VPS28, UBL5, UBE2I, U2AF1, POLR1F, TUBG1, TRAPPC3, THOC2, SSU72,
SRP54, SNRPG, SNRPF, SNRPE, SNRPD3, SNRPA1, SMU1, SF3B5, SF3B3, SF3B6, SF3A3, SARS1, SACM1L, RPS18, RPS15A, RPS15, RPL37A, RPL34, RPL31, RPL21, RPL18A, RPL17, RPL15, RPL11, RPL10A,
RPAP1, RPA1, RGPD6, RAN, PUF60, PSMC6, PSMB3, PSMB1, PSMA6, PSMA5, PSMA3, PSMA2, PRPF8, PRPF38A, PRPF19, PPIL2, POLR3B, POLR2C, POLR2B, POLR2A, PLK1, RBM14, NSF, ATP6V0C, UBA52,
PPIAL4G, RUVBL2, RRM1, TIMM23, EFTUD2, XAB2, POLR3A, SRP19, CCNK, UPF2, MCM7, PSMC1, PPWD1, DAD1, SF1, CCT3, GPN1, LSM7, PFDN6, KIF11, RPL3, ERH, RPL13, KPNB1, DYNLRB1,
COPB2, AQR, NEDD1, SRSF1, CDC16, LSM5, TRAPPC8, RPL27A, RPS7, IPO13, SOD1, NEDD8, RPS23, SNRPD1, INTS11, GINS1, MED6, SPC25, NDE1, CDC37, RPS3, PLK4, DHX15, CAPZB, POLD1,
PRPF4, RPL32, RRN3, NCBP2, RPS19, PSMC4, NUF2, PCNA, NUP160, ATP6V1E1, KIN, PSMA4, RPS13, MTREX, RPL7A, SRSF2, SRSF3, SLU7, USP39, CARS1, RBX1, IGBP1, RANGAP1, TSG101, YPEL5,
ANAPC4, CLTC, YKT6, GRB2, SUPT16H, DHDDS, PRELID1, DTL, NUP88, PSMD11, SNRNP25, GTF2B, DYNC1I2, CDC23, PSMA1, RBMX, CKAP5, RPS28, PPP1R11, TBC1D3F, CTDP1, NCBP1, MARS1, PSMA7, QARS1,
RPL36, SNAP23, GGPS1, RIOK1, SAP30BP, POLR2L, PSMB6, RPS14, RPS11, THOC1, CCT6A, ALG11, SNRNP200, PPP1R7, GSPT1, DDB1, GMNN, POLA2, CHAF1B, GRPEL1, JUP, MIS12, TARS1, POLR2E, FARSB,
PPP1R10, RPL6, MAGOH, RPL12, UBR4, SPC24, MAD2L1, MZT1, RPL30, VARS1, PSMB4, CHMP2A, HAUS4, EIF2S3, ATP6V0D1, INTS2, INTS7, SRP68, PMF1, NARS1, DHX9, CLP1, RPS21, RPA3, BCL2L1,
CDC7, ATP6V1A, NUBP1, ACTR10, RPL38, PTPN11, RBBP6, PAM16, RPL26, PRELID3B, RPL7, HSPA8, CDC5L, DTYMK, RPL5, MAK16, GPN2, PSMB5, COPA, EIF3I, POLR2G, GTPBP4, UFD1, TPR, KCMF1,
SEC61G, AURKB, NRDE2, HAUS1, CHEK1, DDX56, HNRNPK, HAUS7, NUDT21, CWC22, RPS12, RPS27A, TICRR, TBCD, VCP, COPS6, MED11, CFAP298, EIF3B, KIF23, SRSF7, RPL23A, SMG6, RPSA, SF3B4,
LTO1, TTC27, PRPF38B, LSM4, VPS52, EIF3D, BRF1, SKIC8, HAUS3, SART3, PSMB2, SDE2, KARS1, ELOB, ATP6V0E1, TP53RK, PSMG4, POLR2F, EXOSC9, SCD, TCP1, CHMP6, GTF2E1, RPLP0, EIF4A3,
KRTAP5-10, CIAO3, MCM2, NAPA, COPS5, PSMD12, EIF3C, RHEB, EIF2B2, SYMPK, SEC61A1, GTF3C1, PRPF18, TNPO3, TUBB4B, CTR9, XPO1, RSL24D1, DHX16, NRF1, CCT2, NOP58, SS18L2, RARS1, CCT4,
ABCB7, TOP1, ELOC, ELAC2, SNF8, INTS4, RABGGTA, FECH, TSR2, ANKLE2, VPS50, RPS20, DNM2, FAM50A, AARS1, ATP6V1F, PDPK1, RABGGTB, ADAR, PRMT5, RPA2, EWSR1, UBE2H, WDR26, EIF5A,
STX18, SMC4, TMED10, CDC20, USP5, RPL8, NUP85, SEC13, MED31, EIF2B4, ARIH1, RPAIN, ALDOA, EEF1G, COPS2, POLR1C, NPLOC4, NKAP, MEPCE, BET1, INTS9, TUT1, POLR2K, MCM3AP, PSMD13,
RAD1, WDR43, NDC80, RPLP1, GINS2, NUP133, POLR3F, INO80, TRAPPC1, PHAX, PRPF40A, DNAJA3, FBL, RAC1, SPDL1, COPZ1, SF3A2, KANSL2, U2SURP, POMP, CPSF2, WARS1, PRC1, TUBGCP2, SNRNP27,
UBTF, LARS1, PDAP1, RBM17, GNL3, MTBP, MCM6, CSNK1A1, UPF1, MCM5, RPL23, RPL36A, POLR3K, CDC123, THOC5, SCFD1, EXOSC6, MYC, TOMM22, EIF3F, TPX2, LONP1, ATP6V1D, DYNC1H1, POLR1B,
MFAP1, WTAP, TANGO6, SF3A1, AAMP, ACTR2, PSMC3, TIMELESS, COPS8, VPS25, EIF5, UROD, POLE2, LUC7L3, WDR46, SNRPD2, CCDC59, CEP85, SMC1A, WDR25, RPL7L1, ESCO2, PCID2, POLR2H, SSRP1,
PSMB7, PPAN, RPS5, TUBGCP3, MED30, RPL13A, RPL4, CDC45, TXNL4A, POM121C, EIF3A, NSL1, PSMD4, EXOSC3, AKIRIN2, RRM2, CSTF3, RNF4, PPP1R8, RPF2, SNAPC2, EEF1A1, PPIA, KIF14, H2BC4,
RAD21, DONSON, RPS8, RPL14, SYF2, NUP153, TAF1B, INTS3, CHAF1A, YRDC, SLC35B1, RNF113A, DDOST, DHFR, HMGCS1, CRCP, CPSF6, COPE, SRPRA, GINS3, PABPN1, EIF2B5, MAX, ATP6V1B2, BANF1,
NDUFB3, FBXO5, GTF2F2, NUDC, CCNA2, RPL27, GINS4, RPS9, U2AF2, NUP205, HAUS6, SMNDC1, TRAPPC11, ZNF407, HAUS2, RPL18, ABCF1, MDN1, PREB, FDPS, PSMD3, DEFB4A, RAE1, PCBP1, EDF1,
NUP93, EIF2B3, KAT8, POLR2D, SMC3, ARCN1, FARSA, CINP, RNGTT, METTL14, OSGEP, WDR70, RUVBL1, PCF11, DHX8, WDR82, SNAPC1, CENPK, TACC3, SUPT6H, STXBP3, UBA1, FIP1L1, BIRC5, DDX47,
NRBP1, ZPR1, UBB, EXOSC7, RACGAP1, PLA2G10, ZBTB17, MED28, PIK3CA, CDC73, GTF3C5, POLR3E, EIF2S1, RPAP2, KNL1, PPP1CB, DICER1, TIMM13, CDT1, HTATSF1, ELP3, GAK, COPS4, PFDN2, SGO1,
NAE1, EIF3G, RBM25, GMPPB, NIP7, KRTAP9-4, ICE1, SRSF11, PSMD14, TFIP11, RRP1, NIFK, MIS18BP1, CIAO2B, ANAPC5, SNW1, PGAP3, MED20, RBBP5, RFC4, H2AC14, TYMS, CDK9, GARS1, RBM8A,
GOLGA6A, ELL, VIRMA, UXT, MTOR, POLE, URI1, ATP6V1H, SRRT, DUT, RACK1, PMF1-BGLAP, PISD, ALG1, FAM32A, HNRNPC, CCT5, DDX18, RNF20, TUBGCP4, IQCB1, HAP1, H3C14, MFN2, RAD51,
SNAPC3, HINFP, NUP155, LSM6, RPS24, DGCR8, ATP6V1G1, PWP2, CCND1, ENY2, GTF2F1, BRIX1, MAEA, NAA50, HARS1, NMD3, NOC2L, NCAPG, ERCC3, BCAS2, CRKL, POLR1H, DDX39B, RPS4X, RPS6,
THAP1, H2AB1, TBP, EPRS1, COXFA4, COPG1, NUS1, HNRNPU, AHCTF1, MYBL2, SSB, TUBGCP6, MED10, DHX37, DHFR2, SDAD1, SENP6, ARGLU1, ZCCHC9, CENPW, EIF2S2, ZBTB35, SRCAP, ARPC4, HCFC1,
DENR, TOP3A, ZNF207, EIF4G2, SMC6, DKC1, OPA1, RDM1, WDR77, PSMG1, INTS1, SNRNP70, SPCS2, ALYREF, PDCD7, SF3B2, USPL1, SINHCAF, PDRG1, DSN1, H2BC11, POLA1, INTS8, USP7, UBA2,
FCGR1BP, ZNG1A, DDX41, CDC26, CLSPN, PES1, SAE1, GTF2A2, CNOT9, LSM11, YBX1, DDX59, COPS3, KRTAP5-6, POLR2I, DHX36, HAUS8, DHPS, CDK11A, BUD23, MED4, ASH2L, GPS1, CENPC, DNAJC17,
DNMT1, TUBA1B, PPP1R12A, ARF4, GTF3C2, RNMT, TOPBP1, RBMX2, KLF5, TBCC, H2AC16, DDX54, MCM3, NUP35, THOC3, BUB3, GPKOW, TRAPPC5, WDR75, SPAG5, CDC6, RFC5, DEFB129, MRPL34, ASCC3,
MED7, PKN2, PYROXD1, MED21, ORC6, EIF3CL, RPP14, IER3IP1, DDX24, TBCB, GID8, POLR3H, CENPN, STRAP, POLD2, TUBA1C, LCE1A, SAP18, DDX23, DBR1, SETD1A, SSX2, FCF1, RIC1, EIF5B,
MIX23, EXOSC2, DDX10, NUP214, CACTIN, RBM39, NHP2, PSMD2, PMPCA, H2BC21, TTC1, ATP5MJ, ESPL1, SPOUT1, LCE2A, GTF2E2, PPP1R15B, GTF3C3, CCT7, PSMG3, RPL35, DCTN5, SNAPC4, RFC2, COP1,
PRIM1, SAMM50, NAA15, SPTLC2, NOL10, POLR1A, STAMBP, KPNA4, NUP98, SHC1, IPO7, TRMT112, CENPA, EXOC3, DDA1, VNN2, GBF1, YY1, UTP11, CHORDC1, CENPM, KRTAP5-7, BCLAF1, SRP9, NDUFA5,
SNX6, EAPP, HNRNPL, NCAPH, UTP4, MED22, COX7B, TTI2, SMARCA5, H3C13, DCTN2, PLRG1, POTEM, INCENP, MED17, RPP21, UBE2V1, PNN, SKA1, LAS1L, H3-4, C2orf76, DPH3, RPP38, YAE1,
XRCC6, NVL, CHMP4B, NOP16, TOMM40, SLC39A7, RSL1D1, INTS5, TCOF1, EMC7, PPP4C, ATP5F1A, TELO2, DROSHA, MMS22L, ZNF705G, CHCHD4, POP1, HJURP, UCHL5, UBAP1, MCM10, SUDS3, EIF3M, NDUFB9,
ZNF69, RINT1, CT83, ISY1, MED27, CIAO1, PPP2R2A, DDX6, TRIM49D1, CFAP20, HNRNPM, LSG1, DNAJC11, GOSR2, KRTAP4-11, NPAT, RMI1, ELP4, HEATR1, AFG3L2, MCM4, TAF6, POLD3, ALG2, BORA,
RALBP1, RNPS1, DOHH, CHERP, TGS1, NAT10, LAGE3, CDC42, GTF2H1, RAB6A, ANAPC2, RPP30, RPAP3, RAMAC, VPS35, NPIPA5, KRTAP9-2, TXN, YJU2B, ZNF335, AK6, TTI1, XRN2, WDR5, SMC5,
HEXIM1, RMP64, TRAPPC2, SNRPC, ORC1, RPL22, ESS2, TPRKB, ATP5F1C, SF3B1, NSMCE2, NAA10, SFSWAP, XRCC5, RCC1, SNRNP48, ILF2, SVIP, ERCC2, TCERG1, PPP1R2, FAM133B, SBDS, RPL37, POLR3C,
BMS1, UTP6, PRPF6, C12orf75, AGR3, SRPRB, EBNA1BP2, TMEM258, RPS10, HAUS5, COX7C, GGTLC2, RAB28, CCDC12, DCTN3, DDX20, SLC35A1, MRPS14, NDUFS2, RFC3, PGAM4, TUBB, IDI1, FTH1, TAF2,
MRPL36, RRP7A, TRNT1, RRS1, SSX4, UFC1, CAND1, MAP1LC3B, LCE1E, ERVW-1, EIF6, PPP3CB, POLRMT, PDCL, TEX10, TUBGCP5, RNPC3, NOL7, TAF1A, NEUROD2, ARPP19, RPLP2, SPCS3, ARL1, FDX2,
SNAPC5, NFYA, PSMD1, SMC2, MT1E, EIF4E, CPSF1, ADAT3, SNRNP35, PNO1, SLBP, UBE2M, TRRAP, MRPL18, BYSL, ELP5, SPRTN, RFC1, PCBP2, RFT1, SIN3A, MCPH1, MRPL27, FBXW11, UBA6,
EXOSC8, CMC1, PPAN-P2RY11, BOLA3, RIOK2, DEFB108B, UBA3, RAD17, CTCF, HEPN1, ADSS2, RBM28, PTTG1, EEF1B2, EGR2, NSA2, TAF10, LTV1, PSMD7, KDSR, RNASEK, TAF1C, SFPQ, RCL1, GTF2H2C,
KRTAP21-1, NUP107, RPL19, GTF3A, ANAPC11, NUP43, PELP1, ZNF830, E4F1, ATXN10, INTS12, EIF5AL1, OSBP, ATF2, SOS1, TSR1, H2BC8, STX4, PPIL4, NHLRC2, OTUD5, MICOS10, FUBP1, DCPH1, BANP,
ACTG1, ZNF486, MRPS25, PRMT1, MRPL21, ATP5MG, NPY1R, KRTAP19-6, TUBG2, LAMTOR3, USP17L5, EXOSC4, MASTL, RBM42, MRPS5, NCOA6, KANSL1, EXOC2, LIN9, DAP3, TARDBP, FKBP1A, CACYBP, LCE2D, GPATCH1,
DIDO1, SKAP2, NOP53, HSPA5, SPANXN4, GPN3, WDR24, MRPL30, ENTPD7, MMGT1, SRP72, THOC6, RBM22, KRTAP12-4, H2AC6, GEMIN5, TPT1, POLR1D, RPN1, COX17, WDR18, HSPE1, TM2D2, PWP1, MRPL50,
MED14, SMARCE1, AP1G1, FSAF1, CCDC77, ESF1, ATL1, HUS1, ATP6V0B, IK, CDCA5, TEFM, GNL2, SON, WDR12, ATRIP, NELFCD, SMG1, TIPIN, KRTAP5-1, TIMM44, SASS6, WDR3, EIF1AX, IPO9,
USP30, RAB10, USP8, GTF2A1, TBCA, PDZD9, VPS53, PRPF31, PPIE, PSMC2, YIPF5, NDUFC2, CUL1, AP1S2, CFLAR, ATP5PD, DCP2, TERF1, MSMO1, HUWE1, RPL35A, SVBP, DUXA, ZC3H18, BRAP,
MRPL23, HSD17B7, GTF3C4, NUMA1, PSMD6, RTTN, MIA2, MED12, PCYT1A, RNF40, MIMS1, NANP, NAPG, CCNH, BUB1, FNTA, PRKRA, PDSS1, CLNS1A, TM2D3, TIMM9, UTP15, FBXO11, PPAT, TONSL,
MRPS10, HGS, MYBBP1A, NFYB, ATP5F1D, NDUFV2, PAICS, SUGP1, DAZL, DSCR4, DDX46, KRTAP5-11, THAP5, PRAME, FMC1-LUC7L2, TAX1BP3, BCL10, GNL3L, CSTA, CDC40, CIT, TCEAL9, WDHD1, PTPN23, EIF4A1,
ARPC2, H2BC26, KMT2B, SEC16A, WDR36, DDX50, H2BC13, DDX27, COQ4, TAF7, DNAJA1, NDUFA11, RPS16, YTHDC1, H2BC6, DNAJC9, NDC1, PDCD11, SRRM1, POLR3D, DEFB103A, NELFA, SC5D, MLST8, SNTA1,
ATP2A2, POTEJ, ATP5PO, STX5, BUB1B, RBMXL1, NOL9, HSF2, PAPOLA, ICE2, RBBP8, ZNF83, CCDC174, H2AC15, BCCIP, POP4, DHX40, H2AC18, RWDD4, CDK7, RPN2, RPF1, ZMAT5, NCKAP1, PGGT1B,
HAPSTR1, WASF2, TAF8, CCNYL1, PRAC1, ACIN1, BARD1, RUMY4, CEACAM4, NDUFS7, CEP57, METTL16, GET3, TUFM, AKR1B15, SMG7, H2AC17, TFAM, DPM1, SLC9B1, ANKRD36, METAP2, DDX21, NOL12, CENPL,
BLM, PDCD2, URM1, HSP90AB1, RANBP1, NCAPH2, IMP4, COX6B1, RCN2, TBCE, TFB2M, ISCA2, GAST, KRTAP10-4, ABHD13, METAP1, RGS13, BTF3L4, PER3, NCOA4, SNRPB, ZC3H13, SLC7A6OS, KMT2D, S100A7A,
SLC4A7, CEBPZ, TMA16, ZNF85, TMEM167A, PRKRIP1, CDK2, PEX13, KRTAP5-8, TUBE1, EIF1AY, TMEM183A, RGP1, ACOX1, COX10, ANO3, INTS6, PIGW, DIS3, LETM1, ACTR3, ANGPTL5, FAAP24, APC, NCAPD3,
GTSE1, TAF13, ANLN, RAB18, LILRA6, COX4I1, THUMPD2, CCDC90B, EIF3E, NUP42, CCNC, SRFBP1, SEH1L, CASP3, TINF2, KIF4A, TOP2A, RPL10, STIL, UTP20, CFAP47, TRAPPC13, VPS29, HNRNPH3, ZNF559,
THOC7, FERMT1, MPHOSPH10, NEMP2, NFYC, CCDC152, GLDC, RPE, PAXBP1, ING3, NDUFB2, TM2D1, CIAPIN1, NARS2, VPS18, AP3M2, MBTPS2, NOC3L, UBC, LIMS3, NOP10, SNX16, NCAPG2, CCL7, CBLL1,
DMAC2, ZC3H8, UPF3B, DHX38, LINC02910, HIGD1A, PPP2R1A, COX19, SFTA2, NRBF2, MAP2K4, NOP56, KDM2A, TTC19, USP37, PPM1G, 729574, LLPH, HYPK, CYFIP1, SNRNP40, CRCT1, KRR1, ZNF91, KCNH5,
TRMT11, TTK, CCDC86, KANSL3, IPCEF1, RNF181, URB2, THAP11, FAM133A, CSNK2B, CACNG2, GSK3B, PRG4, USP18, COX20, NDUFB7, BUD13, KIF25, RRP36, UQCRQ, UQCRH, MAD2L2, SOFU1, C4orf51, KIF18A,
SPANXC, GUK1, RMND1, TFPI, ACSL5, IL2RA, MRPL41, GADD45GIP1, BTRC, LCE2C, RFPL2, CELSR2, FAR2, MRPS31, ORC3, ABCE1

Screen: Cell-essential genes in NCI-N87
Genes with a Scaled Bayesian Factor (BF) greater than 0 were identified as fitness genes (hits) for this cell line in this CRISPR screen. The modified BAGEL analysis computed gene-level BFs by the sgRNAs by averaging them instead of summing them. A 5% FDR threshold was used.
Cells: NCI-N87 (Gastric Cancer Cell Line)
Setup: Timecourse, 14 Days
Phenotype: cell proliferation
